CRCGN016_MCF10A.TP53.M_24H:D05
Homo sapiens, Harmonizome dataset Carcinogenome Chemical Perturbation Carcinogenicity Signatures

nTZDpa 16.67 um perturbation at 24 h in MCF10A.TP53.M (Carcinogenome)

Set type: small molecule perturbation
Association: gene-small molecule perturbation associations by differential expression of gene following small molecule perturbation
Measurement: gene expression by L1000 assay

Increased expression (1000):
HMOX1, P4HA2, TXNRD1, MTHFD2, CXCL2, DDX10, PCK2, GFPT1, CCNA1, GLRX, CTSL, PTGS2, LOXL1, CHAC1, DNAJB2, SQSTM1, CCDC92, SARS1, PYCR1, SLC1A4, CARS1, IL1B, GARS1, CADM1, ARHGEF2,
SMIM40, BAMBI, COMP, HERPUD1, SLC7A11, NUCB2, WIF1, SSR3, FYN, HYOU1, P3H1, TRIB1, SNAP25, PGPEP1, PSAT1, TRIB3, MAFG, ASNS, GFOD1, CEMIP2, LARP6, FUT1, LOC128125814, SLC6A9, TES,
IL1A, STT3A, LOC122526780, WDR7, CHIC2, PNKP, CDPF1, CXCL3, B3GNT3, GRB10, RAP1GAP, PHGDH, SLC3A2, LOC114841035, PECR, FBXL12, SLC35B1, MEST, SCCPDH, CASP2, STAG3, ZFHX4, DYRK3, LRP10, RPS6KA2,
CYB5R2, DNAJB9, ALAS1, COPG1, SIL1, SYT1, H2AC6, VSIG2, STXBP1, XKR8, PID1, FICD, TXLNA, MYL9, UFM1, SDC4, EIF4EBP1, ZC3H12A, RELB, MAP1LC3B, SH3BP5, YIPF3, AK5, IL36RN, RASGRP3,
ANKRD44, HSPA13, IER3, IGF2R, TXNDC15, OSBP, ADGRE5, NGRN, ARMCX3, FAM114A1, CALU, ADAM9, TERF2IP, EDN1, AVEN, THBS3, COPZ2, GTPBP2, CALCOCO1, WARS1, MKNK1, GCC1, AP3B2, SLCO3A1, THY1,
ATF6, RUNDC3A, STC2, ALOXE3, ITGA2, NMNAT2, CANT1, UBQLN3, ANKRD11, G0S2, AMPH, WIPI1, RPN1, CRELD2, MED8, AICDA, SIRT3, HDLBP, SLC1A5, TRIM8, EGR1, ST3GAL1, POLD4, PRAF2, NFKBIE,
NOS1AP, OR10H3, GAS6, IGFBP3, IFRD1, INHBE, GABRG2, UBQLN2, SEMA5A, NFE2L1, TTLL7, KIF3B, STX5, AVPI1, TESK1, STX4, MACO1, HSPA5, GSTM2, SLC8A2, CCPG1, RTCA, LYPLA1-TCEA1, BSDC1, AARS1,
DRAP1, GOLT1A, EFCAB6, GJB4, XPOT, IDUA, BRAF, HHIPL2, COL17A1, NIT1, FHL2, TCP11, KRTAP1-1, BRINP1, GRIN2C, SLC30A1, CLDND1, FSCN3, RUSC2, PSG5, WDR13, IFI6, CSGALNACT2, NARS1, MAP1B,
EFR3B, SENP2, ADARB2, OR7C2, ISG20, TPBG, HAO2, SLC39A14, DOK7, ADGRG1, FOS, SERPINE1, PRDM14, ABCC1, CCL3L3, SEC14L5, GDF5, LCE2B, TMEM184B, DOCK5, RNF39, TBC1D8B, CD55, CETN1, BICDL1,
KDM4A, KDM6B, GID4, MYO9A, PFKFB3, ADAT1, GPRC5D, WASF3, DDX27, NDEL1, CA6, MAN2A1, CACFD1, CCT6B, PHLDA3, ATF3, VEGFA, IL6, PTX3, LOC102724560, NALF1, PPIB, DUSP11, ATOSB, CNTN2,
GRIK4, UNC5B, BCL2L2, SARAF, SEL1L, PAMR1, HBEGF, KIF1A, GDPD2, TEK, WBP4, ANXA10, KIR2DL4, CD248, ATF4, TERF2, SHC3, TCIRG1, FBXO2, MS4A5, NUPR1, CAB39L, RGS7, METTL25B, RAP1B,
ZFPM2, SHMT2, GRIN2A, ACTL7B, BET1L, MBD1, SEMA4F, SPIN2A, ULBP1, PIEZO2, TUFT1, PROP1, CHST5, TERT, TMEM40, PMAIP1, STXBP2, HSPA9, DOK1, ZIM2, KRT34, HAL, ANTKMT, RBP4, NXPE4,
VPS8, SCN3B, NCF2, IL1RAPL2, GPC1, IL37, CIAO3, DNMT3A, ASCL3, PPP2R5B, SYN1, GABARAPL1, KIF5A, SH3GLB1, HMGCL, TOMM34, SERPINB8, KIR2DL5A, CLK3, BCAS4, PLA2G2F, SLC9A1, ZNF419, HYI, ARMCX5-GPRASP2,
TAC3, PODNL1, TAGLN3, COLGALT2, KRT2, TAS2R16, TMBIM1, GJA1, BTG4, TBC1D19, FST, BAD, ISLR, RAB21, OR2C1, TM9SF2, PLPPR4, CSRNP2, TACC1, PHKG2, PSG2, CHRM3, EPHX1, SHISAL1, DENND2A,
NMRK1, LGALS4, LAMB3, ZNF215, RTN3, TIMP2, ZFYVE26, ARID3A, ARSA, IDE, MSTO1, NTRK2, SLC12A5, PTN, CATSPERZ, CLCN4, LITAF, CASK, SLC67A1, GPR50, BDKRB1, IQSEC2, KRT38, PDE1C, RGCC,
SPRING1, PPP1R16B, CCDC30, ERCC4, PPP1R14D, PRND, RRAGC, DDX25, IFI27, SLC38A2, INHBB, DCSTAMP, CSF2, PPFIA2, GK2, RFX3, PRRG1, ATP6V1G2, P4HB, NPC1, DLGAP4, RIMBP2, PRSS3, UBTD1, NT5E,
DUSP8, OR2S2, SEZ6L2, ADAP2, LOC102725023, CEMIP, LGI1, DNAJC1, SLC1A7, ASS1, SHCBP1L, ADAMTS6, EHD1, FBXL7, UBE2Q1, CYSLTR2, POPDC3, RAB11FIP5, ERMAP, PARP6, P2RX4, ADAM17, AP1G1, CA5B, HTR2A,
BCL10, KIF21B, WHR1, SCAMP5, ANO1, BPY2B, ACBD3, RGS16, CAVIN3, ZBED2, MC2R, NOCT, ATG13, PTPRD, EPAS1, SYT2, FRMPD1, JCAD, PTPRT, SEMA3G, JHY, CSF3, MAGED2, PDHA2, SLC12A2,
CEP85, PLAUR, GSTZ1, VPS9D1, VASP, SLC7A10, FBXW7, AIRIM, EIF4A2, ACKR2, BSN, FUT8, ABHD4, GPC5, CCDC87, KCNC1, WFS1, AP2A2, OPLAH, ABHD8, GRM3, SNX15, LRRN3, BCORL1, G6PC2,
SH2D2A, CAMTA2, RAB8B, RFNG, CRIM1, KDM4D, PYGB, ZNF804A, BCAT1, RHCE, TREM1, KRT37, CHRM2, SLC36A1, GBA1, TAAR5, CHRM5, AMIGO2, SYNGR4, KCNK3, KATNIP, EHD2, ZNRF4, NECAP1, CD40,
RNF170, MC5R, DRAM1, FOXO4, CLEC5A, HEG1, PRSS23, LMTK1, PDCD1LG2, ZKSCAN3, PHF24, SYN2, PSG7, MBD5, SWAP70, ETFDH, MC4R, KRT86, ACTL6B, GRB7, IL9R, RRAS, ZNF281, EGR4, RBM41,
PSORS1C1, MANF, CNNM2, PRKCE, GNG3, LONRF3, ELMO2, SEC62, SLC1A2, NKAIN1, RPS6KA6, GOLGA3, MYH9, SHC1, OR1D2, SOX9, HCK, SAGE1, HECTD4, ACSBG2, GDI1, CDC42BPA, CAMK1D, TULP2, PSD3,
MMP1, COPB1, ELF4, NRBF2, CCS, ACVR1, ALOX12B, SNCB, SLC17A5, SLC2A1, ACTL7A, TACR3, ABCG1, CMKLR2, NEUROD2, NXPH4, TRAM2, ATP9A, UGGT2, EPS8L3, TNN, SLC2A10, SMARCAL1, COL6A3, C3AR1,
FAT1, DIPK2B, DRD5, PCDH17, PDYN, RNF103, CCDC7, LHX3, CYP17A1, SEPHS2, PHKA2, ITFG1, ACRV1, SLC68A1, ENOX1, NSG2, PPP1R15A, BTNL2, DOCK3, TOLLIP, PIK3C2B, DNAJC12, PRX, CTC1, KLHL35,
PDE6B, CCDC177, MARF1, KCNMB3, UGDH, ELL2, VEGFC, OVOL1, CBLN1, ICAM4, ZNF423, PRAMEF10, DNAH2, VPS37C, KIR2DS2, PLAC1, ZMAT4, NACAD, HHLA1, DCTN1, CACNG2, PSG3, CSRNP3, STYXL1, DNAJC6,
RASL11B, ZNF286A, SYN3, HECTD3, CREB3L1, WWC2, ABCA2, IZUMO4, TAS2R1, IQSEC3, MRC2, ARHGAP9, KIAA0513, RASAL1, GRPR, GEMIN8, TLN2, KIR3DL1, MTCH1, KIR2DS4, VPS52, ZC2HC1C, TMEM59, GABPB1, MAOB,
NALF2, TCP11L1, IFNGR1, AQP2, P2RX3, GNAT2, LIN7A, PHF21A, GPR15, KCTD11, RBBP5, ACOT13, WASHC5, GML, HIVEP1, MICAL2, SLC22A2, MOG, ATG4A, CDON, PCDHB1, TMEM127, EIF2S3, TRIM45, MAP3K20,
TEX28, KPLCE, EIF2B4, FZD8, SDF2, JAG1, KLHL18, DNASE2, MINDY3, TF, LUZP2, STIP1, CEACAM4, CTIF, ARHGAP29, DNAJA2, MAPK8, RBBP8, TM6SF1, RIOK3, ZNF235, INKA2, ANXA8L1, TDP2, CACNA1C,
OPTN, TFE3, B4GALNT1, WRN, ASAP2, PEX16, NUAK1, HTR1A, SLC38A7, KRT9, QSOX1, TRPV5, CRELD1, SDC3, EML2, RNF24, RAPGEF4, SLITRK3, OSBPL2, APLP1, HSF2BP, YARS1, ARHGEF40, CCL1, RHOF,
ASB1, H2BC21, EFEMP2, WRNIP1, MAFF, RGSL1, FGF6, EGLN3, DDRGK1, CYLC2, DMXL2, DENND1B, NEFM, APBB2, SNAP29, EGR3, VWF, TNMD, TARS1, LY6G6C, NRXN3, RAP1GAP2, CREB3L4, FRAS1, PAPSS1,
HIF3A, DAB2, CCT8L2, GAD2, NR1I3, NFASC, FBLN2, ITCH, KCNB2, GALR3, FGF1, CST8, OR1E2, IL33R, STAU1, MOSPD2, COL4A6, ZFYVE9, GNL2, PRSS16, GLT8D2, SV2B, FAIM2, GMPPA, CTSA,
CA7, EDEM1, SLC25A20, RYR3, GPATCH2L, PDGFA, ICAM5, YIF1A, TBL1X, KPNA6, KHDRBS2, DIPK1A, NCK2, PLLP, KSR1, PRKACG, STK17B, ETS1, TEX14, CHST4, AMN, EIF5AL1, PRELP, CEP112, TMEM94,
PLA2G7, TRHR, LPAR1, TRANK1, SEC63, ERLIN2, CD80, VASH1, NCDN, COL9A1, CABP5, AKIP1, CHMP4B, CAPZA1, FNDC3B, FKBP9, SMCP, ZNF343, ZRSR2, NADSYN1, ASB8, LIF, KCNIP1, EDNRA, FCHO1,
ACAN, RNF19B, SLC6A5, HS1BP3, NECAB2, ARHGAP25, FRMD1, MAP4K4, SEMA4A, CLDN10, DGKG, ODR4, PLCB1, TSHZ2, ZFAND3, PCDHA6, SERTAD3, NEUROD6, R3HDM4, CAPN11, RING1, LRRN2, EMILIN2, MEF2B, RIPK1,
IRS1, PSORS1C2, ADAM11, SLC5A4, IFNA21, H2AP, INPP5K, PRRG3, ADAMTS2, SULF1, INHBC, ADGRL4, DNAJA4, PROZ, SCG3, GSG1, FSTL4, GNB5, STXBP5L, ODF1, STK10, TRHDE, SARM1, PEX5L, TRAPPC6A,
RORC, MSX2, PIGV, OR2F1, STX2, HTR3B, CEMP1, ARR3, ZPBP, C6orf89, PLAU, RIMS2, TOX, ADAMTS12, GNAO1, WBP1L, BDNF, CCL4, ANO2, WDR55, PRKRIP1, SNX13, MMP9, SLC7A4, HSD3B2,
ZBTB43, TM9SF3, ACKR5, MCHR1, KRT33B, SNAP91, SNCAIP, CCN2, CD83, CDK9, OMG, PRDM1, KERA, ADAM29, KDM4C, MAPK13, GPX2, SYP, ENTPD4, RALA, SERINC3, AGTR2, HS3ST2, ZNF611, PTK2B,
KCNJ2, SRGN, EPRS1, CLCN6, BEST2, SPSB1, EIF5A2, CXCR5, PAFAH1B2, KIR3DL3, IL17RB, GON4L, HECW1, ITPR2, TUBB2B, PXDNL, PEDS1, LDHAL6B, ARHGEF15, MADCAM1, OR1A1, LRTM1, OR12D3, RGPD1, CEBPG,
AFF2, ST7L, PIK3CA, CTXND1, CLDN14, GOLGA1, PPP1R9A, CEP164, DLX5, TFF2, TMEM8B, SMR3A, TEP1, HLCS, TPP2, USP47, AMBN, GABRB1, GDAP1, CDSN, SEMA3A, OR10H1, GSTM4, GHR, IRGQ,
OR1A2, KDM5A, GRM5, TESC, CACNG3, KCNJ10, LPAR3, THRB, PAFAH2, ARG2, NOMO3, MAP3K9, LMBR1L, MUC13, RCVRN, SLC75A1, CCIN, CIRSR, GPR137, IL11, ULBP2, CTSE, CDC42EP2, LGI2, SELENBP1

Decreased expression (936):
PCNA, UBE2C, CDC20, STMN1, CCNB2, DCK, PLK1, CCNA2, PSRC1, POLE2, MCM3, CDC45, SUV39H1, TOP2A, HDAC2, CDK1, MAD2L1, CDK4, KIF18B, TSPAN6, PAFAH1B3, NUSAP1, TMEM109, GINS2, AURKB,
MYBL2, MYC, UQCR10, BIRC5, S100A4, KIF11, KIF20A, TIMM9, SESN1, DLGAP5, ASF1B, HMGCS1, BID, LBR, HMG20B, HSPB1, VRK1, CD320, ELOVL6, TTK, CPNE3, KIF14, HOXA5, COX6B1, ASPM,
SLC37A4, MCMBP, MELK, RFC2, RPA3, UBR7, TARBP1, EZH2, GTF2A2, MCM10, TACC3, AKT1, TRIP13, LSM3, PRPF4, ITGAE, RFC3, PSME1, MCM5, H2AX, CENPA, MRPS2, NSMCE4A, ANKRD10, GINS1,
FABP5, CENPM, TRAP1, POLE3, AMDHD2, FOXM1, GNPDA1, CCNF, FIRRM, SPC25, OIP5, TSEN2, RBM42, POLR3K, SNRPA, NCAPD2, POLR1A, BZW2, TEX10, PDCD5, DHFR, KIF15, MCM6, NLRP2B, CDK7,
CDCA3, UBA2, PBK, TCERG1, POLR2I, CDT1, CENPU, PRC1, SLC25A10, SDHB, ZNF146, TMEM147, RPIA, DSCC1, LSM2, DBF4, GPATCH1, MCM7, NUP205, NCAPH, TRMT5, NME4, BACE2, CCNB1, GRWD1,
KIF4A, TROAP, RACGAP1, RBM14-RBM4, RMI1, NHP2, ADI1, ABCE1, CHAF1A, CENPN, HADH, RBL1, MKI67, ACYP1, NPR2, HAT1, SDHAF1, HMGB2, CHEK2, NAT10, SINHCAF, TPX2, TATDN2, SNRPF, PALB2,
NEIL3, DSN1, RLIG1, SRSF7, CKS2, C1QBP, POLA2, MIS18A, LSM7, DERA, FASTKD3, NXT1, APPL1, CDC25B, GTSE1, S100A8, SNRPD2, BARD1, PARPBP, ELP5, CAPNS1, SRSF2, NDUFA3, PSMG1, XPNPEP1,
NUP85, RPL36, SF3B3, ADH5, SMC4, SUZ12, BOLA1, KIF22, GINS3, PARP2, PARP1, NCAPD3, SPDL1, HJURP, PDSS1, STAP2, SPPL2A, ZNF274, SNRNP25, VBP1, CAPN7, SNRPE, TFB2M, LAGE3, SRSF3,
INSIG1, NEK2, SDHAF3, CKAP2, TFAM, NDUFS3, EIF3K, DNAJC15, DTL, NOL8, PIMREG, KIF23, MYO5C, ZDHHC6, CEP55, PDCD2, ORC6, NELFCD, NASP, FBXO5, YEATS4, GEMIN2, HMMR, ZWILCH, RFC5,
SLC27A5, FEN1, PLAC8, POLK, CBX3, EAPP, TRIM28, RPL39L, RAD51C, CSTF3, FANCI, BRCA1, U2SURP, NCAPG2, UNG, SETMAR, RUVBL1, TK1, MYCBP, AURKA, CDK2, NIPSNAP1, NDUFB6, UQCRFS1, DNTTIP2,
NPM3, FAM216A, HMGB1, SEMA4D, POLR2F, CASC3, TMPO, ITGB3BP, IARS2, HSPA14, PGAM4, NDUFA7, UBP1, FBL, FXN, CYCS, MS4A6A, CUTC, GLOD4, RNASE7, GEMIN4, CTNNAL1, ERCC6L, AUNIP, GRSF1,
TBP, PCLAF, LRIG1, SNRPA1, NT5DC2, CDCA4, GTPBP8, TMX1, MRPL3, SNRPG, UBE2S, DTYMK, KANSL2, COASY, DDB2, THAP11, RAB33B, SMARCD2, GMNN, KDM1A, PRKCH, EXOSC8, MRPL12, UXT, HSD17B11,
NOP16, SELL, PAXIP1, SYPL1, POLG2, TMEM106C, HMGB3, RAD51AP1, ANP32A, MAP3K4, NIP7, S100A9, TIPIN, NPC2, GARRE1, EVL, SH3D19, SHCBP1, SS18L2, NSDHL, NUP43, PRMT1, MRPS34, DHRS11, USP39,
LAPTM4B, NUP133, RAB5C, GLRX5, GPD1L, KIF20B, LYSET, DNM1, HMGCR, VGLL4, DEPDC1, HEATR3, TOP2B, BTBD1, NEMP1, PA2G4, CCNG1, USP1, CDC6, DDR1, BCL7B, CDKN3, MPHOSPH9, LMNB1, SF3B5,
RFX7, PLS1, LSM14A, TMEM14A, HACD3, DUT, DNM1L, XPO1, TIMM13, TIA1, TUBA1B, NDC1, ATRIP, COA1, TSPAN3, DNAJC9, CHEK1, NAE1, BAG3, RUVBL2, SCYL3, PGRMC1, PEPD, ZNF813, UCHL5,
DEK, ANP32E, BRIX1, COQ2, MDC1, SPAG7, TDRD7, MCM4, YKT6, ALDOC, HSBP1, HMGN2, PHB2, PYGL, NOC3L, ZNF302, NNT, ACOD1, NUP160, RFC4, RPS5, HNRNPR, PUS1, PCBD1, ERI2,
POLR2H, HELZ, NPLOC4, MDH1, NUP93, ANXA2, MTHFD1, CRYZ, RGS2, HAUS5, ZWINT, WTAP, PTCD3, CCND3, FCER1A, ARHGAP11A, ZBTB24, ZNF443, NUP210, CENPX, ANKRD49, CDC7, CMC2, TMEM121, BICD2,
PEX3, TMEM11, LSM5, TRA2B, EMC8, HSD17B7, PSMA2, EED, PPA2, VDAC3, COMMD3-BMI1, ATP5MC1, ATP5F1D, RPP30, CBFB, ESD, TOMM6, HNRNPF, ZFP30, POLR2K, HYAL2, TTI1, CHRNA5, CETN2, FKBP3,
EGLN1, ARHGAP15, UCKL1, LSM4, SLIRP, PTTG1, YTHDF2, TBCB, ADNP, NUDT1, SNRPB2, SLC25A11, RPL29, WDR62, BAZ1A, DNA2, PKIG, MSH2, MRPL16, SPAG5, NUP54, PSMB3, SOAT2, ANKRD17, CAPRIN1,
CEBPZ, SNRPB, PMPCA, ADISSP, POLE, SNU13, ETFB, MPHOSPH10, GYS1, NELFB, BCS1L, FRAT2, MRPL17, ELAVL1, CKS1B, NUP62, COA3, DDX46, USF2, DAZAP1, COX17, TSFM, JPT2, FBXO17, WDR83OS,
SKP1, RPP25, NOLC1, GYG1, MRPL33, ECD, PLP1, TRIP10, CASP8AP2, CLPP, NUP107, BCLAF1, RNF130, ESPL1, UBL5, SMIM8, RPS21, RBX1, MRPL23, GTF2H5, NIF3L1, PLK4, NIT2, NUP37, OXSM,
H2AZ1, NCAPG, MIS18BP1, COQ3, IGFLR1, HAUS4, SIVA1, ZNF207, AP5M1, BORA, PPP1R8, AKAP7, ATP5MC3, MRPL39, TFB1M, HERC6, CCT4, TMEM38B, SMARCE1, RBM12, CENPS-CORT, ATAD2, RPL36A, HNRNPA3, ALG6,
RBMX, EIF4A3, PUF60, DCTPP1, TOMM20, PTBP3, KANSL1, TP53RK, NOL11, NAA15, XRCC5, DNMT1, DBR1, ANAPC1, OXCT1, HLA-DRB3, INTS12, ADAMTS3, SNRPD3, SLC25A46, MTREX, TCP1, THOC7, SKIC8, NAA16,
H1-10, CBR3, POLD1, SAMHD1, CKAP5, ADRB2, GGCT, MGAM, CHMP6, USP19, GCFC2, ATP5PF, PISD, PTGES3, CDC25C, HAUS7, STOML2, ZNF106, TDP1, CENPF, ABITRAM, CKLF-CMTM1, RPS15A, PAICS, TMPRSS11E,
POP5, RNF138, FRG1, SYNE2, MGAT4A, DHX9, ARHGAP19, QDPR, NDC80, HSPE1, TIMELESS, LSM6, RRS1, SETD1A, ZAP70, ATAD5, NUCKS1, MICA, ZNHIT3, NOAZFP, WWTR1, MRS2, RSU1, WDR43, MSMO1,
PDK4, E2F8, FAM111A, HOXA4, BAHCC1, CUL1, POMP, NDUFB3, RBM23, ACLY, CABIN1, NMI, NDUFA8, NDUFC1, PSMD8, PRCP, LHX1, MCRS1, TFDP1, GALP, NELFA, PCNT, XRCC6, SUN2, HDHD3,
MED28, HNRNPDL, CRTAP, PIK3R4, DNAAF2, RRM1, HNRNPUL1, PSMA4, TTF1, MAGEA12, TWNK, TRMT61B, RRM2, RPL14, GDE1, GRPEL1, RTL10, RPL23, PPIH, PFAS, TCEA2, ASB9, PSMG2, ACTR3B, CBX5,
MRGBP, UBA3, PNPO, SLC46A3, PITPNB, THEM6, CHAF1B, RNF167, IRF2, DDX39A, MRPS27, CSE1L, CDC40, SHMT1, RPL35, COG2, KRT13, SLC19A2, OLA1, SPCS1, PIH1D1, KRT24, APOO, SCARB1, VANGL1,
OSGEPL1, CENPE, CACYBP, UNC119B, ZNF529, CFAP20, DONSON, CD58, ARL6IP5, RYK, MTERF3, MGST2, ZNF571, ARL6IP1, NOP56, PUM2, NFYB, TGFBR2, FAM174C, EXOSC9, TUBA1C, BRD3, DHX29, BCL7C, ELP4,
UBE2M, ZMYM3, PHF2, SYNCRIP, RPL22, DPM3, PRR7, MGP, YJU2, TASOR, HNRNPD, B4GAT1, IDI1, ZNF544, LIPT1, ATP5ME, TRIM32, PPRC1, CENPC, BLOC1S1, ACTR6, METTL9, MPZL2, SPTSSA, MBNL1,
MCCC2, CRYAB, SHPK, CENPI, BTN3A2, PRPF8, RPL12, ILF3, TRIP6, GPX3, TSEN34, RGS1, FUZ, GSTO1, MAPKAPK3, TJP2, PNN, GPN3, PRP4K, PRUNE1, PHF11, CDC42EP4, ECHS1, SUB1, IDH3B,
MIA, RAN, RPL26L1, POLA1, PCMT1, LRP3, GCSH, HNRNPA0, RFX5, PPM1G, KIF18A, DNPH1, FANCA, S100A3, SSBP1, TOMM22, SLC25A2, PSMA3, ANP32B, GNA11, PCBP4, TUBB4B, PIK3R1, GZMK, FDFT1,
DNAJC24, METTL8, RPL27, RPL17-C18orf32, CORO7-PAM16, MCUB, ZNF574, ATP5MF, HSF2, UBE2E1, MEMO1, DCAF6, SMARCB1, LACTB2, TEFM, ADSL, TZMP1, ISCA1, SRRM1, ATP5PO, WDR12, DNTT, CDC23, BTAF1, INTS8,
ITGB8, SNX4, SF3A2, IFT46, HPRT1, RPS27, UBL3, GNG7, CAND1, ANKRD28, NUDT21, DDX28, PIP4K2B, RXYLT1, COX16, SEPTIN7, CRYL1, TRMT11, PRPF31, MICU2, METTL3, BSPRY, SRSF10, EPM2AIP1, SLC2A4RG,
ARMC1, DDX54, TMEM187, TLE2, CCDC86, SLC5A6, CREB1, LOC107986346, RPL21, RAI1, ARHGDIB, UBAP2L, SSNA1, PXMP2, CSTF1, CHPT1, CIDEB, PMS1, MSRB1, SPTLC1, HOXC6, CS, CLASRP, BLVRA, MS4A4A,
PRPF38B, ENDOG, CPPED1, ARPC1A, BMPR1A, H2AC25, FUS, TMEM97, FAM120C, TSPAN14, CRIP2, CERS1, YWHAQ, HNRNPAB, TRIM14, FN3KRP, UQCRC2, PRR15L, SLC35F2, BORCS6, MED24, CHERP, NIPSNAP2, SELENOW, PAGR1,
GET3, EPB41L2, GEMIN6, PLEKHF2, HNRNPA2B1, THOP1, CTDNEP1, SUPT16H, B4GALT5, CDCA8, POLD2, TARDBP, LARP4, AAAS, HLTF, MRPL42, GALNT14, RPS16, RAD23B, CCT6A, SERPINF1, ATP1A4, TDG, FCER2, ADPRM,
SETD6, BCCIP, TASP1, KNOP1, MKRN2, EMC9, DDX39B, TMEM186, TIRAP, EN2, ZBED5
